Set: Physical Modulates Phenotype Inhibits GSE150620 3
Species: Mus musculus
Database: Enrichr library RNAseq Automatic GEO Signatures Mouse
Study: GSE150620
Set type: genes differentially expressed between conditions of a GEO RNA-seq study

Up-regulated or higher (250):
4833420G17Rik, 4930519G04Rik, 4930523C07Rik, Abcg1, Abi3, Add3, Aff3, Akap13, Ankle1, Ankrd44, Ap1s3, Arap1, Asf1a, Atf7ip, B3gnt8, Bcat2, Bcl11a, Bnip1, Btbd8, Btg1, Btk, C3, Caap1, Cand2, Cblb,
Cblc, Ccdc88b, Ccdc9, Cd74, Cd86, Cdc42se1, Cenpc1, Clca3a1, Clu, Cmip, Cnot6l, Cpsf7, Creb1, Crlf3, Csrnp1, Ctcfl, Cxcl12, Cxcl16, Cyp2e1, Dcaf7, Dedd2, Dffa, Dnase1l3, Dock10, Dusp11,
Edrf1, Eif3f, Eif4a2, Exoc8, Fcho1, Fchsd2, Fhl3, Fkbp3, Fkrp, Fli1, Fnbp1, Fndc5, Fnip1, Foxp1, Foxp3, Gbp6, Gigyf1, Gimap6, Gje1, GM10040, Gm11225, Gm13611, Gm42715, Gm43213, Gm4332,
Gm44578, Gm45062, Gm7389, Gna15, Gngt1, Gpcpd1, Grk2, H2-DMb2, H2-Q4, H2-Q7, H2-T22, H2-T23, Heca, Hip1r, Ikbkb, Ikzf2, Il16, Il22ra2, Iqgap1, Itgax, Itpkb, Itpr2, Kansl1, Katnip, Kcna2,
Kctd14, Kdm2a, Klf2, Klhl9, Kmt2c, Krr1, Lbh, Lmo2, Lrrc8a, Lrrk2, Lsp1, Ly6d, Man1a, Man2c1, Map3k1, Marchf1, Marf1, Mark2, Mbd4, Mbnl1, Med12, Mef2c, Mef2d, Mettl23, Mfhas1,
Mplkip, Myo1e, N4bp2, Nde1, Neurl3, Nfkbia, Nkg7, Nom1, Nop53, Nopchap1, Npc1, Nr2c2ap, Odad1, Ogfrl1, Onecut2, Or51ab3, Paip1, Parp8, Pcf11, Pde4b, Peli1, Pfdn5, Phf21a, Phip, Pik3ip1,
Pkig, Plau, Polr3c, Ppm1h, Ppm1m, Ppp6r1, Prelid2, Prex2, Mbp, Prokr2, Prox1, Psd, Ptp4a3, Rack1, Ralgps2, Rasgef1b, Rassf5, Rcsd1, Reln, Retreg1, Rfx5, Rfx7, Rgs2, Rorb, Rpl13a,
Rpl17, Rpl18a, Rpl28, Rpl34, Rpl37a, Rpl37rt, Rplp0, Rplp1, Rps14, Rps16, Rps20, Rps24, Rps27, Rufy2, Samtor, Satb1, Scamp2, Scyl3, Sgk1, Sh3bp2, Sh3bp5, Sharpin, Slc39a1, Slc39a2, Smim5,
Smyd3, Snrnp25, Snx29, Srebf2, Ssh2, St3gal6, Stard5, Stat1, Supt20, Syt11, Syt15, Tet2, Themis, Thumpd3, Tmem131l, Tmem154, Tmem176a, Tmem87a, Tnfrsf26, Tnik, Tor1aip1, Tox, Tpt1, Traf5, Trbc1,
Trim12a, Trim34a, Trim7, Trpv2, Ttc14, Tubgcp3, Txnip, Ube2l6, Ugcg, Upf3b, Wdr89, Xylt1, Ybey, Zcchc7, Zdhhc18, Zdhhc20, Zfp101, Zfp292, Zfp318, Zfp36l1, Zfp457, Zfp54, Zfp991, Zmym5, Znrf1

Down-regulated or lower (250):
Ptp4a1 Nnat Abcd2 Pih1d2 Prelp Tcaf1 Gpx7 Pdha1 Abca8a Scd1 Slk Ywhag Syncrip Nsdhl Tnfrsf1a Zeb2 Cyb5r3 Bmp3 GM20388 Agpat2 Psmc3 Tmem147 Amy1 Twist2 Wasl
Adamts5 Dgat2 Ergic1 Polr2l Paqr9 Ptges Pja2 C1qtnf5 Mrps6 Tuba1b Fbxo9 Lonp2 Cpeb2 Kifap3 Atxn10 Ret Isoc1 Lbp Phgdh Pttg1ip Dnaja1 Col5a1 Sparc Cavin2 G6pdx
Ywhaq Kitl Fdx1 Crip2 Ufc1 S100a11 Vim Lama4 Cd36 Palmd Skic3 Eif4g1 Dynlrb1 Lgi4 Kcna5 Btnl9 Trp53inp2 Slc22a3 Stx2 Nat8l Kcnb1 Ccnt2 Cavin3 Mmd Map3k6
Ptger3 Pomt1 Ankdd1b Zfp9 Sgta Dbi Aldh1a7 Por Plin1 Dpt Dhrs7 Cav2 Ldah Trabd2b Epb41l2 Kif5b Sspn Rbp4 Lep Pitpnb Rnf149 Hfe Gcsh Srsf2 Hk2
Slc25a51 Mid1ip1 Mtfp1 Dpp7 Sec22a H2bc4 2210408I21Rik Ntrk2 Alg5 Hspa8 Arhgap29 RP23-220F20.2 Sptbn1 Mgll Npr3 Pnpla3 Carhsp1 Dynll2 Nol3 Atp5f1b Ywhae Gys2 Catsperg1 Cox6a1 Romo1
Atp2a2 Ndn Gm27029 Uxt Ak3 Atp5mf Eif4e3 Gja1 Ndufb3 Olfm1 Deptor Ei24 Gm29216 Psmd1 Phlda3 Rhoc Map6 Idi1 Dhx32 Cd151 Laptm4a Nid1 Lpar4 Hspa12a Rtn4rl1
Rbms3 Angptl2 Klhdc7a Bmper Sh3bgrl Psmc6 Lrrc39 Usp8 Znrd2 Gstm2 RP23-74O12.8 Cnnm2 Plaat3 Pcdh19 Timp4 Mecom D5Ertd579e Matn2 Col5a3 Mocs2 Cald1 Ctsb Scoc Sod3 Nars1
A530016L24Rik Nudt4 Itih5 Nudt18 Col4a2 Dhdh Fbn1 Arhgap5 Cdo1 Cav1 Arhgap21 Cep15 Gnai1 Ehd2 Col5a2 Scd2 Tenm4 Sncg Tmem256 Nr4a2 Serpinh1 Slc25a19 Gstt1 Aplp2 Smad1
Ndufs4 Cbr3 Lgals1 Fsd2 Rock2 Gpt Aoc3 Fgf2 Vamp7 Psma6 Tuba1a Col4a1 LHFP Rab1a Lpgat1 Fah Cyb5b Rbm28 Ccdc80 Cbs Cox8a Pygl Lpl Exosc6 Sc5d
Prdx6 B3glct Sgce Flacc1 Ghdc Gli3 Tmem135 Nln Rpp38 Hip1 Yif1a Thrsp Slc48a1 Ccser2 Fads3 Maged1 Xdh Coq7 Hspd1 Kmt5a Fmr1 Tmem45b Hp Fcor Pik3r1
